Organism: Homo sapiens
Source: Enrichr library LINCS L1000 Chem Pert Consensus Sigs
Set type: genes differentially expressed after treatment with a drug or compound
Resource: https://maayanlab.cloud/sigcom-lincs/#/Download

Up-regulated or higher (247):
GPX2, TMEM134, TMPRSS2, DCT, BPHL, CSRP2, GSN, SOSTDC1, MME, KRT20, PRKD3, MAGEA3, CYBA, SRC, MGLL, EMP1, NDRG2, BIRC3, GPM6B, SLC39A4, GSTM2, ADGRG2, NR2F6, PBK, PROM1,
LPL, APLNR, CHN1, ACTG2, ATP5MC2, GSTM3, TF, LEFTY1, HIVEP2, DMAC2L, AK4, TYRP1, UGT2B28, AQP1, MAP2K6, CA2, ADM, SPINK1, IGFBP5, DUSP6, PTCH1, CCL20, LTBP3, GRAMD2B, LAPTM4B,
CTSO, SPAG16, TFF3, TSPO, FGFR3, EPHB3, DDB2, DEFB1, STEAP1, TP53I3, FSTL1, PBLD, CD99, KLF2, IKBKE, SLC2A10, MYLK, MSMB, CSNK1E, ANXA11, UGT2B15, LSP1, SEMA5A, ESRP1, MARCKS,
MDK, NUSAP1, PIGZ, SCNN1A, GPRC5B, PTX3, PLLP, EGLN3, LGALS1, ADD3, LY6E, COX7A1, HBB, KRAS, COL6A2, ANPEP, OXTR, NT5E, PDE9A, CFAP298, IL11RA, HSD11B2, AGT, PUF60, SPAG4,
WWTR1, PLAGL1, BTG1, PLA2G2A, CIB1, LEF1, TYMS, NAB1, PDGFA, MYBL1, MAGEA6, SPARC, EGR3, TSPYL5, FSCN1, SCGB2A1, APBB2, APOD, CLEC3B, RARRES1, CRIP2, PDP1, LY75, EIF5A, SERPINA3,
RPL39L, NUP93, MMD, PNN, WFDC2, SMAD3, C2CD2, CKB, PRR7, CFD, SORBS3, TCF7, TMSB15A, NFATC4, ELAVL1, NTRK2, COL6A1, SERPINA1, ITGA6, CPQ, TCIM, NKX3-1, DIAPH2, NES, BIN1,
TMPRSS4, CLEC11A, TFF1, NCALD, LPP, FGB, PIP, HMGCS2, AZIN1, AZGP1, NUP43, MYBPC1, CYC1, COL3A1, MAL, HILPDA, CLMN, OAS3, CPT1A, SERPINB5, CDKN1B, ID2, NRN1, SCUBE2, ADIRF,
SPRY2, DPY19L4, MMP12, PLIN2, SCGB2A2, TNFAIP2, APOLD1, GAPDH, TRH, SLC26A2, PAX5, PLCD1, TCF4, PRAME, DLK1, SYNM, SNAI2, UPK1B, CLDN4, YWHAB, NAAA, KRT23, KCNN4, TUBB2A, APOBEC3C,
BHLHE41, ANXA6, TUBB6, CA12, HEPH, SDC2, LRRC31, CHI3L2, UBE2E3, TP53, ACTA2, GRB7, NLRP2, SERPINA5, RPS4Y1, SOX4, AKAP7, APOH, FCGBP, PRPS2, SELENOP, CEACAM5, FABP5, MFGE8, RMDN1,
TNC, DHRS3, ACKR3, IGFBP2, CCL2, ITM2C, JUN, ELF3, TOX3, CIRBP, TGFBR3, MSX1, WNT5A, NDE1, SMARCD2, FABP1, CLCA1, MX2, DLG5, CBR3, ARHGEF40, RASGRP1

Down-regulated or lower (240):
ADAMTS1, ADIPOR2, AGAP1, AKAP8, ANKRD10, ANOS1, APMAP, ARG2, ARL8B, ARNT2, ASPN, ATP6V1D, ATP8A1, AZU1, BAG3, BHLHE40, BHMT2, C1QA, C1QB, CACNA2D2, CACNA2D3, CACYBP, CADM1, CALCA, CCL18,
CD14, CD163, CD55, CD8A, CDC20, CDH4, CDR2L, CEMIP2, CERK, CHAC1, CHGB, CHST11, CLC, CLCN6, CLEC10A, CLEC2B, COPS2, CORO1A, CRELD2, CRNKL1, CTH, CTNS, CTPS1, CTSZ, CXCL11,
CXCL2, CXCL9, CYB5R1, CYP51A1, DDIT3, DENND1B, DHCR24, DHCR7, DHDDS, DNAJA1, DNAJB9, DNAJC6, DNM1L, DNM3, DPYD, EDEM1, EMC3, ERG28, EXT1, FAM50A, FASTKD5, FCER1A, FCER1G, FCGR2A, FCGR2B,
FCGR2C, FDFT1, FDPS, FGL2, FKBP11, FLI1, FLRT3, FOXJ3, FSD1, FUT1, FUT8, GALNT14, GAS6, GFPT1, GNA15, GNAS, GNPDA1, HBD, HBEGF, HBP1, HERPUD1, HEXA, HMGCR, HMGCS1, HMOX1,
HSP90B1, HSPA1A, HSPA5, HSPA6, HSPA8, HSPA9, HSPH1, HTRA1, HYOU1, ICE1, IDI1, IFI30, IFRD2, IL11, IL18, IL33R, INHBA, INSIG1, IRS2, ISCA1, JCHAIN, JMJD6, KRT6A, L1CAM, LAMP1,
LAMP5, LDOC1, LIPG, LPCAT1, LPIN1, LSS, MANF, MAP1LC3B, MCTP1, ME1, MEIS2, MICAL2, MLLT11, MLLT3, MOSPD1, MPPED2, MRPS2, MS4A3, MS4A4A, MS4A6A, MSLN, MSMO1, MTCL1, MTRR, NEFH,
NEU1, NPC1, NPL, NR4A2, NSDHL, NVL, NXF1, NXN, OPN3, ORC1, P3H2, PAPSS2, PAXIP1, PCCB, PCSK1N, PDZD2, PGC, PHTF1, PIEZO1, PIK3C2A, PLA2G4A, PLAAT3, PLEKHM1, PLK2, PPP1R15A,
PSMD12, PTPRC, PUM3, REG1A, REXO2, RIT1, RNASE6, RPRD2, RRAGC, RRBP1, S100A12, S100A8, S100A9, SAMSN1, SC5D, SCD, SCG2, SEC16A, SERPINB2, SFTPC, SFTPD, SIK1, SLC1A3, SLC31A1, SLC7A5,
SLC7A8, SLIT2, SMYD3, SQLE, SQSTM1, SSR4, STAM, STUB1, STX3, SUCO, SUPV3L1, TCEAL2, TENM3, TES, TFPI2, TKT, TLK2, TMEM41B, TPP1, TPSAB1, TPSB2, TRAPPC3, TRIB3, TRIM36, TRIM37,
TSC22D3, TUBD1, TYROBP, UAP1L1, UBE3C, VLDLR, VSIG4, YME1L1, YTHDF1, ZBED2, ZFAND5, ZFPM2, ZFYVE26, ZNF331, ZNF468

Gene list: Etomoxir
